Organism: Rattus norvegicus
Source: Enrichr library TG GATES 2020
Set type: genes differentially expressed in rat or human cells and tissues after a compound
Resource: https://toxico.nibiohn.go.jp/english/

Genes (275):
Aacs, Aass, Abca1, Abcd3, Abhd5, Acaca, Acacb, Acat2, Acly, Aco2, Acot2, Acox2, Acsl3, Acss2, Actn1, Acyp1, Adamts7, Adh4, Aff1, Agpat2, Ak4, Akr7a3, Alad, Aldh5a1, Amigo3,
Anapc16, Ap1s3, Apol7a, Asb5, Asf1a, Ash1l, Atf4, Atg10, Bckdha, Bcl2l1, Bdh1, Bdh2, Bhlhe40, Brix1, C1h19orf12, C2cd2l, Carhsp1, Cast, Ccnc, Ccnd1, Cdip1, Clcn6, Cldn10, Cmtm6, Cnn3,
Cped1, Ctsc, Cxcl12, Cyfip2, Cyp51, Cyp8b1, Ddah1, Ddit4, Ddx18, Dele1, Dgkd, Dhcr7, Dimt1, Dipk1c, Dipk2a, Dixdc1, Dlgap1, Dpy19l3, Dtx4, E2f5, Eci1, Eef2k, Eif2ak4, Elovl6, Epb41,
Erg28, Esm1, Esrrg, Etnk2, Eva1a, Fabp7, Fads1, Fads2, Fam149a, Fam174c, Fasn, Fdft1, Fdps, Fgf1, Fgf21, Fgfr2, Fmo4, Frk, Galnt11, Gar1, Gas5, Gbp2, Gbp7, Gch1, Ghitm,
Gldc, Gmppb, Got1, Gprc5c, Hdhd3, Hes6, Hmgcs1, Hmox1, Hnrnpdl, Homer1, Hsd17b7, Htatip2, Idi1, Igfals, Igfbp1, Igfbp3, Il33, Il4r, Il7r, Imp3, Inhba, Insig1, Irak3, Jam2, Kctd5,
Khnyn, Kif21a, Kmo, Lasp1, Ldlr, Lims2, LOC102553917, LOC102555400, Lrat, Lrp5, Lss, Luc7l3, Mafg, Map3k12, Mapk9, Mapre2, Mbnl2, MCHM2, Mcm6, Mcpt1, Mcts2, Mgp, Mix23, Mmp15, Morc4,
Msmo1, Mvd, Mvk, Mx1, Myo18a, Myo1e, Nadk2, Ndst1, Nfe2, Nnmt, Nob1, Nostrin, Nr1d1, Nrep, Nsdhl, Nupr1, Osgin1, Pabpc1l2a, Pals2, Pank3, Pcsk9, Per2, Pex11a, Pfdn4, Phtf2,
Pik3r1, Pklr, Pla2g12a, Pls1, Plxnb2, Pmepa1, Pmm1, Pmvk, Pno1, Pnpla3, Pold1, Polr1d, Ppcs, Ppp1r18, Prcd, Prss32, Prxl2c, Ptprc, Ptprf, Pttg1, Rbm39, Reps2, Rfx7, Rig1, Rmp24,
Rnf138, Rnf141, Rnf151, Rnf8, Rpf2, Rrbp1, RT1-Ba, Rtel1, Rtn4ip1, Rtp3, S1pr1, Scap, Sdad1, Sec63, Selenop, Selenos, Sez6, Shank2, Sipa1l2, Slc13a2, Slc16a10, Slc17a2, Slc19a2, Slc1a4, Slc22a23,
Slc25a1, Slc25a13, Slc25a23, Slc35c2, Slc35d2, Slc40a1, Slc41a3, Slc43a1, Slco1b2, Spryd7, Spsb1, Sptbn2, Sqle, Add1, Srebf2, Srfbp1, Srxn1, Steap3, Sulf2, Tbc1d31, Tcp11l2, Tent5a, Tfap4, Tgm2, Timm17a,
Timm8a1, Timm9, Tle1, Tma16, Tmcc3, Tmem140, Tnfrsf1a, Tnrc6a, Tom1l2, Topbp1, Tor3a, Trib3, Txnrd1, Ube3al1, Vasn, Veph1, Wdpcp, Wdr91, Wtap, Yars2, Zfas1, Zfp385a, Zfp770, Zfpm1, Zswim7

Gene list: 9hr acetaminophen
